Gene list: CPC006 A549 6H-quinacrine dihydrochloride dihydrate-10.0
Species: Homo sapiens
Database: Enrichr library LINCS L1000 Chem Pert
Set type: genes differentially expressed after treatment with a drug or compound
Resource: https://clue.io/

Up-regulated or higher (91):
ACTG1, ADCY9, ADRB3, ANKRD10, ANXA11, APLNR, APOE, APRT, ARHGAP33, ARL6IP4, ATP11B, ATP2B3, ATP6V0A1, BABAM2, BAIAP3, BCKDHB, BCL2, BIN3, BIRC2, BTBD7, BTD, CA4, CAP2, CBFA2T2, CCDC30,
CCDC91, CCKBR, CCNA2, CD24, CD40, CD80, CDK10, CDKN2A, CIAO3, CILP, CLCNKB, CNOT8, COL14A1, CTSE, CUL5, CYP2A7, CYP51A1, DDB2, DHRS12, DHRS2, DHX38, DLEC1, DLGAP2, DNAH3, DTNB,
ECEL1, ECH1, ERG28, FKBP1A, FOSL2, GULP1, H4C4, HBB, HDAC6, HNF4A, HTR3A, IFT81, IL1R1, INHBE, ITGA2, ITGB4, ITPR1, KCNMA1, KIF5C, KLHL26, LSM14A, MAPRE3, NCOA3, NFKBIA, NOTCH1,
NPM1, NRCAM, OGFRL1, PAGR1, PKP3, PODNL1, PPIG, PPP1CA, REX1BD, SEC23A, TAF4, TBC1D9B, TG, THAP12, XK, ZC3H7B

Down-regulated or lower (69):
B3GALT1, CDHR1, EYA2, ZNF783, ZNHIT1, CHRNA5, ZNHIT2, KBTBD11, CARD10, IPO13, CLN3, APBB2, ERLIN1, UFM1, EML3, ZNF93, USP14, SLC19A4P, GRB10, CACNA1I, ZSCAN16, ZNHIT6, ZNHIT3, HLA-DMA, CRB1,
CENPC, PRDX6, EIF2B3, ARHGAP25, CASKIN2, ZYX, CYP1A1, KIF14, BTBD8, HLTF, AP1M2, SESN1, GZMM, DCAF6, HERC6, RGS10, EHMT1, CHN2, ADCY2, HINT1, NRAS, ZSCAN12, ASB4, EGFR, JUN,
HADHA, CHL1, CDK9, HFE, ZNF79, EP300, ZPBP, APOOL, DCAF8, PLA2G15, SLC5A6, BNC2, HOXA10, ZZEF1, CDK7, CCL5, RFC2, GNPDA1, XBP1
